Ralimetinib dimesylate_NCI-H1573
Homo sapiens, Harmonizome dataset Tahoe Therapeutics Tahoe 100M Perturbation Atlas

Ralimetinib dimesylate perturbation in NCI-H1573 cell line (Tahoe Therapeutics)

Set type: drug perturbation
Association: gene-drug perturbation associations by differential expression of gene following drug perturbation
Measurement: gene expression by RNA-seq

Increased expression (100):
- TMSB10 (thymosin beta 10)
- FAM13A (family with sequence similarity 13 member A)
- PTMA (prothymosin alpha)
- EGFR (epidermal growth factor receptor)
- MT2A (metallothionein 2A)
- RPS3 (ribosomal protein S3)
- ENO1 (enolase 1)
- TMTC2 (transmembrane O-mannosyltransferase targeting cadherins 2)
- GCLC (glutamate-cysteine ligase catalytic subunit)
- HSP90AA1 (heat shock protein 90 alpha family class A member 1)
- RPL37A (ribosomal protein L37a)
- ZMYND8 (zinc finger MYND-type containing 8)
- RPL35A (ribosomal protein L35a)
- TPT1 (tumor protein, translationally-controlled 1)
- RPLP1 (ribosomal protein lateral stalk subunit P1)
- CAV1 (caveolin 1)
- RPS12 (ribosomal protein S12)
- RPS24 (ribosomal protein S24)
- LRP1B (LDL receptor related protein 1B)
- CYP24A1 (cytochrome P450 family 24 subfamily A member 1)
- NFKBIA (NFKB inhibitor alpha)
- RPS25 (ribosomal protein S25)
- RPS17 (ribosomal protein S17)
- RPS8 (ribosomal protein S8)
- LDHA (lactate dehydrogenase A)
- TTC3 (tetratricopeptide repeat domain 3)
- FTL (ferritin light chain)
- CST3 (cystatin C)
- TMEM165 (transmembrane protein 165)
- IRS2 (insulin receptor substrate 2)
- EFNA5 (ephrin A5)
- RNF145 (ring finger protein 145)
- RNF213 (ring finger protein 213)
- RPL31 (ribosomal protein L31)
- ROBO1 (roundabout guidance receptor 1)
- MYL12A (myosin light chain 12A)
- SEPTIN2 (septin 2)
- ATP1B1 (ATPase Na+/K+ transporting subunit beta 1)
- SEMA4B (semaphorin 4B)
- RPL23 (ribosomal protein L23)
- SEC61G (SEC61 translocon subunit gamma)
- S100P (S100 calcium binding protein P)
- B2M (beta-2-microglobulin)
- SLC25A37 (solute carrier family 25 member 37)
- RPL19 (ribosomal protein L19)
- ANXA2 (annexin A2)
- VOPP1 (VOPP1 WW domain binding protein)
- RPS19 (ribosomal protein S19)
- GNPDA1 (glucosamine-6-phosphate deaminase 1)
- RPL11 (ribosomal protein L11)
- CIB1 (calcium and integrin binding 1)
- RPS27A (ribosomal protein S27a)
- ANGPTL4 (angiopoietin like 4)
- S100A6 (S100 calcium binding protein A6)
- TENT5A (terminal nucleotidyltransferase 5A)
- UBE2O (ubiquitin conjugating enzyme E2 O)
- BIRC3 (baculoviral IAP repeat containing 3)
- RPL37 (ribosomal protein L37)
- HNRNPH1 (heterogeneous nuclear ribonucleoprotein H1)
- RPL36 (ribosomal protein L36)
- S100A10 (S100 calcium binding protein A10)
- TRIM56 (tripartite motif containing 56)
- RNF19A (ring finger protein 19A, RBR E3 ubiquitin protein ligase)
- RPLP2 (ribosomal protein lateral stalk subunit P2)
- LIMCH1 (LIM and calponin homology domains 1)
- RPL12 (ribosomal protein L12)
- SPTSSA (serine palmitoyltransferase small subunit A)
- MINDY2 (MINDY lysine 48 deubiquitinase 2)
- TXNRD1 (thioredoxin reductase 1)
- IFI6 (interferon alpha inducible protein 6)
- ANK3 (ankyrin 3)
- IFNGR2 (interferon gamma receptor 2)
- UQCRB (ubiquinol-cytochrome c reductase binding protein)
- TKT (transketolase)
- GSTP1 (glutathione S-transferase pi 1)
- RPS14 (ribosomal protein S14)
- MAP3K2 (mitogen-activated protein kinase kinase kinase 2)
- ALCAM (activated leukocyte cell adhesion molecule)
- FHIP1A (FHF complex subunit HOOK interacting protein 1A)
- REL (REL proto-oncogene, NF-kB subunit)
- RPL5 (ribosomal protein L5)
- MAP3K4 (mitogen-activated protein kinase kinase kinase 4)
- RACK1 (receptor for activated C kinase 1)
- MXI1 (MAX interactor 1, dimerization protein)
- SMIM14 (small integral membrane protein 14)
- PTP4A2 (protein tyrosine phosphatase 4A2)
- WSB1 (WD repeat and SOCS box containing 1)
- EIF2S2 (eukaryotic translation initiation factor 2 subunit beta)
- BMP7 (bone morphogenetic protein 7)
- HYOU1 (hypoxia up-regulated 1)
- SRSF11 (serine and arginine rich splicing factor 11)
- KIAA0319 (KIAA0319)
- KRT18 (keratin 18)
- RPL30 (ribosomal protein L30)
- ID1 (inhibitor of DNA binding 1)
- DHRS3 (dehydrogenase/reductase 3)
- S100A11 (S100 calcium binding protein A11)
- SLMAP (sarcolemma associated protein)
- PLOD2 (procollagen-lysine,2-oxoglutarate 5-dioxygenase 2)
- DAAM1 (dishevelled associated activator of morphogenesis 1)

Decreased expression (100):
- GAPDH (glyceraldehyde-3-phosphate dehydrogenase)
- THSD4 (thrombospondin type 1 domain containing 4)
- LAMC2 (laminin subunit gamma 2)
- NDRG1 (N-myc downstream regulated 1)
- ELL2 (elongation factor for RNA polymerase II 2)
- SLTM (SAFB like transcription modulator)
- ERO1A (endoplasmic reticulum oxidoreductase 1 alpha)
- PDLIM5 (PDZ and LIM domain 5)
- SPAG9 (sperm associated antigen 9)
- GSK3B (glycogen synthase kinase 3 beta)
- LMO7 (LIM domain 7)
- SEMA3C (semaphorin 3C)
- PTPRM (protein tyrosine phosphatase receptor type M)
- CES1 (carboxylesterase 1)
- MCL1 (MCL1 apoptosis regulator, BCL2 family member)
- NABP1 (nucleic acid binding protein 1)
- UBC (ubiquitin C)
- PPFIA1 (PPFI scaffold protein A1)
- PHLDA1 (pleckstrin homology like domain family A member 1)
- CD55 (CD55 molecule (Cromer blood group))
- ERRFI1 (ERBB receptor feedback inhibitor 1)
- DSCAM (DS cell adhesion molecule)
- CDCP1 (CUB domain containing protein 1)
- NAMPT (nicotinamide phosphoribosyltransferase)
- SOD2 (superoxide dismutase 2)
- PABPC1 (poly(A) binding protein cytoplasmic 1)
- ITGA2 (integrin subunit alpha 2)
- PPP6R3 (protein phosphatase 6 regulatory subunit 3)
- INTS6 (integrator complex subunit 6)
- RICTOR (RPTOR independent companion of MTOR complex 2)
- ARIH1 (ariadne RBR E3 ubiquitin protein ligase 1)
- MYO1E (myosin IE)
- JMJD1C (jumonji domain containing 1C)
- CEMIP (cell migration inducing hyaluronidase 1)
- VCL (vinculin)
- SAMD4A (sterile alpha motif domain containing 4A)
- SHANK2 (SH3 and multiple ankyrin repeat domains 2)
- IGFBP3 (insulin like growth factor binding protein 3)
- ITGB1 (integrin subunit beta 1)
- TRIP12 (thyroid hormone receptor interactor 12)
- OSMR (oncostatin M receptor)
- ASH1L (ASH1 like histone lysine methyltransferase)
- RABGEF1 (RAB guanine nucleotide exchange factor 1)
- HIVEP2 (HIVEP zinc finger 2)
- ATP2B1 (ATPase plasma membrane Ca2+ transporting 1)
- USP53 (ubiquitin specific peptidase 53)
- ASPH (aspartate beta-hydroxylase)
- USP34 (ubiquitin specific peptidase 34)
- PITPNC1 (phosphatidylinositol transfer protein cytoplasmic 1)
- GRAMD1B (GRAM domain containing 1B)
- BCAR3 (BCAR3 adaptor protein, NSP family member)
- STC1 (stanniocalcin 1)
- DNAJC3 (DnaJ heat shock protein family (Hsp40) member C3)
- CANX (calnexin)
- LOC112694756 (uncharaterized LOC112694756)
- CXCL8 (C-X-C motif chemokine ligand 8)
- GRB10 (growth factor receptor bound protein 10)
- UBR5 (ubiquitin protein ligase E3 component n-recognin 5)
- MACF1 (microtubule actin crosslinking factor 1)
- STAT1 (signal transducer and activator of transcription 1)
- SETX (senataxin)
- ZC3H11A (zinc finger CCCH-type containing 11A)
- PTGS2 (prostaglandin-endoperoxide synthase 2)
- GLS2 (glutaminase 2)
- CEACAM6 (CEA cell adhesion molecule 6)
- ZSWIM6 (zinc finger SWIM-type containing 6)
- HERC4 (HECT and RLD domain containing E3 ubiquitin protein ligase 4)
- FBXO11 (F-box protein 11)
- GPRC5A (G protein-coupled receptor class C group 5 member A)
- OXSR1 (oxidative stress responsive kinase 1)
- TSC22D2 (TSC22 domain family member 2)
- BMAL2 (basic helix-loop-helix ARNT like 2)
- PTPRJ (protein tyrosine phosphatase receptor type J)
- ETS1 (ETS proto-oncogene 1, transcription factor)
- RCOR1 (REST corepressor 1)
- FZR1 (fizzy and cell division cycle 20 related 1)
- CNOT1 (CCR4-NOT transcription complex subunit 1)
- DDX5 (DEAD-box helicase 5)
- BRIP1 (BRCA1 interacting DNA helicase 1)
- HNRNPC (heterogeneous nuclear ribonucleoprotein C)
- MAP3K20 (mitogen-activated protein kinase kinase kinase 20)
- H1-0 (H1.0 linker histone)
- PAPOLA (poly(A) polymerase alpha)
- SCEL (sciellin)
- MSN (moesin)
- RASA2 (RAS p21 protein activator 2)
- VPS13B (vacuolar protein sorting 13 homolog B)
- MAP4K4 (mitogen-activated protein kinase kinase kinase kinase 4)
- PATJ (PATJ crumbs cell polarity complex component)
- PHLDB2 (pleckstrin homology like domain family B member 2)
- AKAP13 (A-kinase anchoring protein 13)
- MAML3 (mastermind like transcriptional coactivator 3)
- ZFAND6 (zinc finger AN1-type containing 6)
- MED13L (mediator complex subunit 13L)
- CCNL1 (cyclin L1)
- HOOK2 (hook microtubule tethering protein 2)
- ANKRD17 (ankyrin repeat domain 17)
- MYO1D (myosin ID)
- PTPN12 (protein tyrosine phosphatase non-receptor type 12)
- HSPA8 (heat shock protein family A (Hsp70) member 8)
